Bentamapimod_NCI-H23
Homo sapiens, Harmonizome dataset Tahoe Therapeutics Tahoe 100M Perturbation Atlas

Bentamapimod perturbation in NCI-H23 cell line (Tahoe Therapeutics)

Set type: drug perturbation
Association: gene-drug perturbation associations by differential expression of gene following drug perturbation
Measurement: gene expression by RNA-seq

Increased expression (100):
- HSP90AA1 (heat shock protein 90 alpha family class A member 1)
- AKAP12 (A-kinase anchoring protein 12)
- HSP90AB1 (heat shock protein 90 alpha family class B member 1)
- HERC4 (HECT and RLD domain containing E3 ubiquitin protein ligase 4)
- HSPD1 (heat shock protein family D (Hsp60) member 1)
- ATP1B3 (ATPase Na+/K+ transporting subunit beta 3)
- PDE4D (phosphodiesterase 4D)
- TPI1 (triosephosphate isomerase 1)
- PDE10A (phosphodiesterase 10A)
- VIM (vimentin)
- IFI6 (interferon alpha inducible protein 6)
- EIF2AK2 (eukaryotic translation initiation factor 2 alpha kinase 2)
- THSD4 (thrombospondin type 1 domain containing 4)
- HIVEP2 (HIVEP zinc finger 2)
- LRPPRC (leucine rich pentatricopeptide repeat containing)
- NPM1 (nucleophosmin 1)
- RPS3 (ribosomal protein S3)
- SEMA3C (semaphorin 3C)
- XRCC5 (X-ray repair cross complementing 5)
- SYNE2 (spectrin repeat containing nuclear envelope protein 2)
- DNAJA1 (DnaJ heat shock protein family (Hsp40) member A1)
- ZSWIM6 (zinc finger SWIM-type containing 6)
- OSMR (oncostatin M receptor)
- SERBP1 (SERPINE1 mRNA binding protein 1)
- WDR43 (WD repeat domain 43)
- RPL23 (ribosomal protein L23)
- TAGLN2 (transgelin 2)
- EIF4G2 (eukaryotic translation initiation factor 4 gamma 2)
- RPS12 (ribosomal protein S12)
- GRAMD1B (GRAM domain containing 1B)
- ELL2 (elongation factor for RNA polymerase II 2)
- PA2G4 (proliferation-associated 2G4)
- BASP1 (brain abundant membrane attached signal protein 1)
- INTS6 (integrator complex subunit 6)
- IGF1R (insulin like growth factor 1 receptor)
- MYOF (myoferlin)
- PARP14 (poly(ADP-ribose) polymerase family member 14)
- PNPT1 (polyribonucleotide nucleotidyltransferase 1)
- TUBA1B (tubulin alpha 1b)
- FNDC3B (fibronectin type III domain containing 3B)
- DST (dystonin)
- NFE2L2 (NFE2 like bZIP transcription factor 2)
- PCBP2 (poly(rC) binding protein 2)
- YBX3 (Y-box binding protein 3)
- CCT2 (chaperonin containing TCP1 subunit 2)
- EEF2 (eukaryotic translation elongation factor 2)
- JMJD1C (jumonji domain containing 1C)
- TPM3 (tropomyosin 3)
- ATP11A (ATPase phospholipid transporting 11A)
- LDHA (lactate dehydrogenase A)
- PTMS (parathymosin)
- PRKDC (protein kinase, DNA-activated, catalytic subunit)
- ITPR2 (inositol 1,4,5-trisphosphate receptor type 2)
- FNDC3A (fibronectin type III domain containing 3A)
- DNAJC5 (DnaJ heat shock protein family (Hsp40) member C5)
- LOC102724023 (glutamine amidotransferase class 1 domain containing 3B)
- SNAP25 (synaptosome associated protein 25)
- NR4A3 (nuclear receptor subfamily 4 group A member 3)
- BMP5 (bone morphogenetic protein 5)
- NACA (nascent polypeptide associated complex subunit alpha)
- TASOR2 (transcription activation suppressor family member 2)
- PTGES3 (prostaglandin E synthase 3)
- EIF4G3 (eukaryotic translation initiation factor 4 gamma 3)
- MSN (moesin)
- CSGALNACT1 (chondroitin sulfate N-acetylgalactosaminyltransferase 1)
- DSPP (dentin sialophosphoprotein)
- RPS17 (ribosomal protein S17)
- PUM1 (pumilio RNA binding family member 1)
- OAS3 (2'-5'-oligoadenylate synthetase 3)
- NCOA7 (nuclear receptor coactivator 7)
- PDLIM5 (PDZ and LIM domain 5)
- PRPF40A (pre-mRNA processing factor 40A)
- PLSCR1 (phospholipid scramblase 1)
- DSCAM (DS cell adhesion molecule)
- COPA (coat protein complex I subunit alpha)
- HOMER1 (homer scaffold protein 1)
- BCLAF1 (BCL2 associated transcription factor 1)
- EIF3E (eukaryotic translation initiation factor 3 subunit E)
- RPS19 (ribosomal protein S19)
- WWOX (WW domain containing oxidoreductase)
- STC1 (stanniocalcin 1)
- PMP22 (peripheral myelin protein 22)
- MAP1B (microtubule associated protein 1B)
- RPS27 (ribosomal protein S27)
- PRRC2B (proline rich coiled-coil 2B)
- PPP2R5E (protein phosphatase 2 regulatory subunit B'epsilon)
- PAICS (phosphoribosylaminoimidazole carboxylase and phosphoribosylaminoimidazolesuccinocarboxamide synthase)
- ZC3HAV1 (zinc finger CCCH-type containing, antiviral 1)
- RPS4X (ribosomal protein S4 X-linked)
- ARIH1 (ariadne RBR E3 ubiquitin protein ligase 1)
- B2M (beta-2-microglobulin)
- MAP7 (microtubule associated protein 7)
- ATF6 (activating transcription factor 6)
- RIMS2 (regulating synaptic membrane exocytosis 2)
- ATP2B1 (ATPase plasma membrane Ca2+ transporting 1)
- HNRNPC (heterogeneous nuclear ribonucleoprotein C)
- EEF1G (eukaryotic translation elongation factor 1 gamma)
- PLS3 (plastin 3)
- PMEPA1 (prostate transmembrane protein, androgen induced 1)
- CLIP1 (CAP-Gly domain containing linker protein 1)

Decreased expression (100):
- TFPI2 (tissue factor pathway inhibitor 2)
- HSPA5 (heat shock protein family A (Hsp70) member 5)
- HSP90B1 (heat shock protein 90 beta family member 1)
- MT2A (metallothionein 2A)
- TM4SF1 (transmembrane 4 L six family member 1)
- PTMA (prothymosin alpha)
- SLC2A3 (solute carrier family 2 member 3)
- MYL12B (myosin light chain 12B)
- RPL35A (ribosomal protein L35a)
- EGR1 (early growth response 1)
- NCAPD2 (non-SMC condensin I complex subunit D2)
- MCL1 (MCL1 apoptosis regulator, BCL2 family member)
- ASH1L (ASH1 like histone lysine methyltransferase)
- ERO1A (endoplasmic reticulum oxidoreductase 1 alpha)
- OGA (O-GlcNAcase)
- SMURF2 (SMAD specific E3 ubiquitin protein ligase 2)
- CAPZA1 (capping actin protein of muscle Z-line subunit alpha 1)
- TPT1 (tumor protein, translationally-controlled 1)
- RPS29 (ribosomal protein S29)
- ATXN2 (ataxin 2)
- WSB1 (WD repeat and SOCS box containing 1)
- KPNA4 (karyopherin subunit alpha 4)
- TRPC4AP (transient receptor potential cation channel subfamily C member 4 associated protein)
- IGF2 (insulin like growth factor 2)
- RABGEF1 (RAB guanine nucleotide exchange factor 1)
- HNRNPA2B1 (heterogeneous nuclear ribonucleoprotein A2/B1)
- RRM2 (ribonucleotide reductase regulatory subunit M2)
- ZNF609 (zinc finger protein 609)
- ZFAND3 (zinc finger AN1-type containing 3)
- SCAF11 (SR-related CTD associated factor 11)
- BRWD3 (bromodomain and WD repeat domain containing 3)
- PHIP (PHIP subunit of CUL4-Ring ligase complex)
- KDM3A (lysine demethylase 3A)
- AFF3 (ALF transcription elongation factor 3)
- CANX (calnexin)
- UBTF (upstream binding transcription factor)
- RERE (arginine-glutamic acid dipeptide repeats)
- RTN4 (reticulon 4)
- ZKSCAN1 (zinc finger with KRAB and SCAN domains 1)
- SMC4 (structural maintenance of chromosomes 4)
- PRKRIP1 (PRKR interacting protein 1)
- WWTR1 (WW domain containing transcription regulator 1)
- NCOR1 (nuclear receptor corepressor 1)
- MYL12A (myosin light chain 12A)
- CAVIN1 (caveolae associated protein 1)
- PGK1 (phosphoglycerate kinase 1)
- SLC25A36 (solute carrier family 25 member 36)
- NABP1 (nucleic acid binding protein 1)
- ZBTB20 (zinc finger and BTB domain containing 20)
- GAPDH (glyceraldehyde-3-phosphate dehydrogenase)
- SNX9 (sorting nexin 9)
- STK4 (serine/threonine kinase 4)
- CEP95 (centrosomal protein 95)
- AGAP1 (ArfGAP with GTPase domain, ankyrin repeat and PH domain 1)
- SPRED2 (sprouty related EVH1 domain containing 2)
- RB1CC1 (RB1 inducible coiled-coil 1)
- BBX (BBX high mobility group box domain containing)
- TMEM165 (transmembrane protein 165)
- ARPC2 (actin related protein 2/3 complex subunit 2)
- SUPT3H (SPT3 homolog, SAGA and STAGA complex component)
- MAP1LC3B (microtubule associated protein 1 light chain 3 beta)
- SOS2 (SOS Ras/Rho guanine nucleotide exchange factor 2)
- TLK1 (tousled like kinase 1)
- POLR2A (RNA polymerase II subunit A)
- H3-3B (H3.3 histone B)
- SLC4A7 (solute carrier family 4 member 7)
- GATAD2B (GATA zinc finger domain containing 2B)
- RPS21 (ribosomal protein S21)
- ACTR2 (actin related protein 2)
- COPB2 (coat protein complex I subunit beta 2)
- RPS15 (ribosomal protein S15)
- MKI67 (marker of proliferation Ki-67)
- TMCC1 (transmembrane and coiled-coil domain family 1)
- TEAD1 (TEA domain transcription factor 1)
- NLGN1 (neuroligin 1)
- PCNP (PEST proteolytic signal containing nuclear protein)
- RBM39 (RNA binding motif protein 39)
- RECQL (RecQ like helicase)
- MIS18BP1 (MIS18 binding protein 1)
- AHCYL1 (adenosylhomocysteinase like 1)
- RPS27A (ribosomal protein S27a)
- ACTG1 (actin gamma 1)
- RBM33 (RNA binding motif protein 33)
- PPFIA1 (PPFI scaffold protein A1)
- SMARCC1 (SWI/SNF related BAF chromatin remodeling complex subunit C1)
- NUMB (NUMB endocytic adaptor protein)
- N4BP2L2 (NEDD4 binding protein 2 like 2)
- AAK1 (AP2 associated kinase 1)
- CBFA2T2 (CBFA2/RUNX1 partner transcriptional co-repressor 2)
- RASA2 (RAS p21 protein activator 2)
- IGF2BP1 (insulin like growth factor 2 mRNA binding protein 1)
- MED13L (mediator complex subunit 13L)
- BIRC6 (baculoviral IAP repeat containing 6)
- ICAM1 (intercellular adhesion molecule 1)
- CCNI (cyclin I)
- VDAC1 (voltage dependent anion channel 1)
- RPL8 (ribosomal protein L8)
- CALM2 (calmodulin 2)
- KDM7A (lysine demethylase 7A)
- SPAG9 (sperm associated antigen 9)
